Set: Hexylresorcinol_KATO III
Species: Homo sapiens
Database: Harmonizome dataset Tahoe Therapeutics Tahoe 100M Perturbation Atlas
Description: Hexylresorcinol perturbation in KATO III cell line (Tahoe Therapeutics)
Set type: drug perturbation
Association: gene-drug perturbation associations by differential expression of gene following drug perturbation
Measurement: gene expression by RNA-seq

Increased expression (100):
- H1-0 (H1.0 linker histone)
- TMSB10 (thymosin beta 10)
- CEACAM5 (CEA cell adhesion molecule 5)
- AHNAK (AHNAK nucleoprotein)
- KRT19 (keratin 19)
- PPDPF (pancreatic progenitor cell differentiation and proliferation factor)
- FTL (ferritin light chain)
- S100A10 (S100 calcium binding protein A10)
- GAPDH (glyceraldehyde-3-phosphate dehydrogenase)
- MUC1 (mucin 1, cell surface associated)
- NDRG1 (N-myc downstream regulated 1)
- S100A6 (S100 calcium binding protein A6)
- CLDN7 (claudin 7)
- FTH1 (ferritin heavy chain 1)
- LOC112694756 (uncharaterized LOC112694756)
- AREG (amphiregulin)
- CEACAM6 (CEA cell adhesion molecule 6)
- CLDN4 (claudin 4)
- AGR3 (anterior gradient 3, protein disulphide isomerase family member)
- JUP (junction plakoglobin)
- ACTN4 (actinin alpha 4)
- HLA-A (major histocompatibility complex, class I, A)
- S100P (S100 calcium binding protein P)
- GSTP1 (glutathione S-transferase pi 1)
- LOC102724023 (glutamine amidotransferase class 1 domain containing 3B)
- EGR1 (early growth response 1)
- LMNA (lamin A/C)
- POTEF (POTE ankyrin domain family member F)
- CALR (calreticulin)
- GPRC5A (G protein-coupled receptor class C group 5 member A)
- PKM (pyruvate kinase M1/2)
- ATF5 (activating transcription factor 5)
- GPX2 (glutathione peroxidase 2)
- HLA-B (major histocompatibility complex, class I, B)
- RPLP1 (ribosomal protein lateral stalk subunit P1)
- MUC17 (mucin 17, cell surface associated)
- HMGA1 (high mobility group AT-hook 1)
- PFN1 (profilin 1)
- S100A11 (S100 calcium binding protein A11)
- CDK2AP2 (cyclin dependent kinase 2 associated protein 2)
- TINAGL1 (tubulointerstitial nephritis antigen like 1)
- SERF2 (small EDRK-rich factor 2)
- RPS19 (ribosomal protein S19)
- EMP1 (epithelial membrane protein 1)
- RBCK1 (RANBP2-type and C3HC4-type zinc finger containing 1)
- LLGL2 (LLGL scribble cell polarity complex component 2)
- RPL28 (ribosomal protein L28)
- SPINT2 (serine peptidase inhibitor, Kunitz type 2)
- LAMB3 (laminin subunit beta 3)
- BAIAP2L1 (BAR/IMD domain containing adaptor protein 2 like 1)
- FLNB (filamin B)
- KRT18 (keratin 18)
- ITGB4 (integrin subunit beta 4)
- TFF2 (trefoil factor 2)
- NCOR2 (nuclear receptor corepressor 2)
- MDK (midkine)
- MT1X (metallothionein 1X)
- KRT8 (keratin 8)
- PLEC (plectin)
- GNB2 (G protein subunit beta 2)
- MKI67 (marker of proliferation Ki-67)
- S100A9 (S100 calcium binding protein A9)
- JUN (Jun proto-oncogene, AP-1 transcription factor subunit)
- CST3 (cystatin C)
- CNRIP1 (cannabinoid receptor interacting protein 1)
- RPS21 (ribosomal protein S21)
- MAL2 (mal, T cell differentiation protein 2)
- LGALS3BP (galectin 3 binding protein)
- ST14 (ST14 transmembrane serine protease matriptase)
- WDR45B (WD repeat domain 45B)
- FLNA (filamin A)
- NR4A1 (nuclear receptor subfamily 4 group A member 1)
- UBE2R2 (ubiquitin conjugating enzyme E2 R2)
- KRT7 (keratin 7)
- NXPH4 (neurexophilin 4)
- NUCKS1 (nuclear casein kinase and cyclin dependent kinase substrate 1)
- CD55 (CD55 molecule (Cromer blood group))
- MARCKS (myristoylated alanine rich protein kinase C substrate)
- TTYH3 (tweety family member 3)
- LCN2 (lipocalin 2)
- RPL35 (ribosomal protein L35)
- LAMA4 (laminin subunit alpha 4)
- KLK10 (kallikrein related peptidase 10)
- CLIC1 (CLIC family member 1)
- CSTB (cystatin B)
- BCL9L (BCL9 like)
- RPL18 (ribosomal protein L18)
- LY6E (lymphocyte antigen 6 family member E)
- EZR (ezrin)
- CIB1 (calcium and integrin binding 1)
- DPYSL2 (dihydropyrimidinase like 2)
- ARPC1B (actin related protein 2/3 complex subunit 1B)
- RPL8 (ribosomal protein L8)
- FASN (fatty acid synthase)
- PTPRF (protein tyrosine phosphatase receptor type F)
- ZFP36L2 (ZFP36 like 2 zinc finger CCCH-type)
- CEACAM1 (CEA cell adhesion molecule 1)
- SRRM2 (serine/arginine repetitive matrix 2)
- COX7C (cytochrome c oxidase subunit 7C)
- PER1 (period circadian regulator 1)

Decreased expression (100):
- NPSR1 (neuropeptide S receptor 1)
- HSP90B1 (heat shock protein 90 beta family member 1)
- GMDS (GDP-mannose 4,6-dehydratase)
- CTNNB1 (catenin beta 1)
- MAML2 (mastermind like transcriptional coactivator 2)
- FGFR2 (fibroblast growth factor receptor 2)
- LMO7 (LIM domain 7)
- HSP90AA1 (heat shock protein 90 alpha family class A member 1)
- HSPA5 (heat shock protein family A (Hsp70) member 5)
- AHR (aryl hydrocarbon receptor)
- ATXN1 (ataxin 1)
- CANX (calnexin)
- MBNL2 (muscleblind like splicing regulator 2)
- GOLGB1 (golgin B1)
- TMEM123 (transmembrane protein 123)
- FNDC3B (fibronectin type III domain containing 3B)
- EXOC4 (exocyst complex component 4)
- AGAP1 (ArfGAP with GTPase domain, ankyrin repeat and PH domain 1)
- PTPRK (protein tyrosine phosphatase receptor type K)
- CDK6 (cyclin dependent kinase 6)
- STAT1 (signal transducer and activator of transcription 1)
- FAT1 (FAT atypical cadherin 1)
- GFPT1 (glutamine--fructose-6-phosphate transaminase 1)
- EHBP1 (EH domain binding protein 1)
- DNAJC3 (DnaJ heat shock protein family (Hsp40) member C3)
- IMMP2L (inner mitochondrial membrane peptidase subunit 2)
- KLF5 (KLF transcription factor 5)
- HSD17B12 (hydroxysteroid 17-beta dehydrogenase 12)
- DSPP (dentin sialophosphoprotein)
- EIF2AK2 (eukaryotic translation initiation factor 2 alpha kinase 2)
- PTMA (prothymosin alpha)
- HSP90AB1 (heat shock protein 90 alpha family class B member 1)
- CDK13 (cyclin dependent kinase 13)
- CLTC (clathrin heavy chain)
- SLCO1B3 (solute carrier organic anion transporter family member 1B3)
- RAD51B (RAD51 paralog B)
- BTBD9 (BTB domain containing 9)
- LRBA (LPS responsive beige-like anchor protein)
- CTNNA1 (catenin alpha 1)
- DSG2 (desmoglein 2)
- FNIP1 (folliculin interacting protein 1)
- ZSWIM6 (zinc finger SWIM-type containing 6)
- PABPC1 (poly(A) binding protein cytoplasmic 1)
- EXT1 (exostosin glycosyltransferase 1)
- POF1B (POF1B actin binding protein)
- TBL1XR1 (TBL1X/Y related 1)
- ATP1B1 (ATPase Na+/K+ transporting subunit beta 1)
- MBNL1 (muscleblind like splicing regulator 1)
- SLC7A11 (solute carrier family 7 member 11)
- TAF15 (TATA-box binding protein associated factor 15)
- TES (testin LIM domain protein)
- SAMD12 (sterile alpha motif domain containing 12)
- NPM1 (nucleophosmin 1)
- TRPS1 (transcriptional repressor GATA binding 1)
- RPS6 (ribosomal protein S6)
- ARHGAP32 (Rho GTPase activating protein 32)
- ARCN1 (archain 1 coat protein complex I subunit delta)
- TMTC2 (transmembrane O-mannosyltransferase targeting cadherins 2)
- RPS2 (ribosomal protein S2)
- UMAD1 (UBAP1-MVB12-associated (UMA) domain containing 1)
- TNRC6B (trinucleotide repeat containing adaptor 6B)
- CEMIP (cell migration inducing hyaluronidase 1)
- ANKRD11 (ankyrin repeat domain 11)
- PATJ (PATJ crumbs cell polarity complex component)
- ATM (ATM serine/threonine kinase)
- SIK3 (SIK family kinase 3)
- PDIA3 (protein disulfide isomerase family A member 3)
- ZBTB20 (zinc finger and BTB domain containing 20)
- CADPS2 (calcium dependent secretion activator 2)
- LPP (LIM domain containing preferred translocation partner in lipoma)
- TCF12 (transcription factor 12)
- COBL (cordon-bleu WH2 repeat protein)
- YAP1 (Yes1 associated transcriptional regulator)
- ZFAND3 (zinc finger AN1-type containing 3)
- SEL1L (SEL1L adaptor subunit of SYVN1 ubiquitin ligase)
- WWOX (WW domain containing oxidoreductase)
- PUM2 (pumilio RNA binding family member 2)
- RUNX1 (RUNX family transcription factor 1)
- ABHD2 (abhydrolase domain containing 2, acylglycerol lipase)
- TNIK (TRAF2 and NCK interacting kinase)
- SYNE2 (spectrin repeat containing nuclear envelope protein 2)
- USP34 (ubiquitin specific peptidase 34)
- KLHL29 (kelch like family member 29)
- TFRC (transferrin receptor)
- SLC38A2 (solute carrier family 38 member 2)
- GOLGA4 (golgin A4)
- EPCAM (epithelial cell adhesion molecule)
- ACTR2 (actin related protein 2)
- ANKHD1 (ankyrin repeat and KH domain containing 1)
- ATF7IP2 (activating transcription factor 7 interacting protein 2)
- ASPH (aspartate beta-hydroxylase)
- PHF3 (PHD finger protein 3)
- ATRX (ATRX chromatin remodeler)
- HNRNPA2B1 (heterogeneous nuclear ribonucleoprotein A2/B1)
- LRPPRC (leucine rich pentatricopeptide repeat containing)
- HSPD1 (heat shock protein family D (Hsp60) member 1)
- PLSCR1 (phospholipid scramblase 1)
- NUFIP2 (nuclear FMR1 interacting protein 2)
- SLCO1B3-SLCO1B7 (SLCO1B3-SLCO1B7 readthrough)
- TRAM1 (translocation associated membrane protein 1)
